# CRCGN008_HEPG2_24H:C18

Organism: Homo sapiens
Source: Harmonizome dataset Carcinogenome Chemical Perturbation Carcinogenicity Signatures
Set type: small molecule perturbation
Association: gene-small molecule perturbation associations by differential expression of gene following small molecule perturbation
Measurement: gene expression by L1000 assay

bromodichloromethane 1.26 um perturbation at 24 h in HEPG2 (Carcinogenome)

Increased expression (31):
- ABCC5 (ATP binding cassette subfamily C member 5)
- STK10 (serine/threonine kinase 10)
- HERC6 (HECT and RLD domain containing E3 ubiquitin protein ligase family member 6)
- P4HTM (prolyl 4-hydroxylase, transmembrane)
- C2CD2 (C2 calcium dependent domain containing 2)
- PRR15L (proline rich 15 like)
- IKZF1 (IKAROS family zinc finger 1)
- CCDC85B (coiled-coil domain containing 85B)
- SHB (SH2 domain containing adaptor protein B)
- SNX7 (sorting nexin 7)
- CHN1 (chimerin 1)
- TIAM1 (TIAM Rac1 associated GEF 1)
- SOCS2 (suppressor of cytokine signaling 2)
- BIRC2 (baculoviral IAP repeat containing 2)
- NMU (neuromedin U)
- TNFRSF6B (TNF receptor superfamily member 6b)
- ADH5 (alcohol dehydrogenase 5 (class III), chi polypeptide)
- RPL26L1 (ribosomal protein L26 like 1)
- MYO1F (myosin IF)
- ADAT1 (adenosine deaminase tRNA specific 1)
- RALGPS2 (Ral GEF with PH domain and SH3 binding motif 2)
- RAB11FIP2 (RAB11 family interacting protein 2)
- TLR4 (toll like receptor 4)
- CD36 (CD36 molecule (CD36 blood group))
- RGL2 (ral guanine nucleotide dissociation stimulator like 2)
- LPL (lipoprotein lipase)
- PTPN7 (protein tyrosine phosphatase non-receptor type 7)
- ADH7 (alcohol dehydrogenase 7 (class IV), mu or sigma polypeptide)
- RNPS1 (RNA binding protein with serine rich domain 1)
- CES3 (carboxylesterase 3)
- HEG1 (heart development protein with EGF like domains 1)

Decreased expression (56):
ZNF586, OXA1L, ADI1, WASHC4, NRIP1, HSD17B11, IARS2, PDHX, PRPF4, TRAPPC6A, ANKRD10, CASP7, ABITRAM, GIN1, TRDMT1, VAPA, WASF1, ATP6V0B, IFT22, GPR143, GLI1, CAPRIN1, GLRB, PGR, TM9SF3,
IRF2BP1, DEPTOR, TXNDC9, KCNS1, DDX51, APH1A, SF3B4, COMMD9, NAT10, CCNC, KRT76, LHFPL2, OLA1, MIMS2, PSMA1, GBP2, PYGO1, ACAA1, SPSB1, THAP1, ST6GALNAC2, ORC4, MAG, CD2AP, PSMD2,
CFAP69, RTL10, HECTD3, NAV3, NDUFV2, CCDC85C
